Set: Effect Ami-5 Pancreas Differentiation GSE119438 1
Species: Mus musculus
Database: Enrichr library RNAseq Automatic GEO Signatures Mouse
Study: GSE119438
Set type: genes differentially expressed between conditions of a GEO RNA-seq study

Up-regulated or higher (250):
Ube2w, Slc3a2, Rps6-ps4, Slc30a4, Wwp1, Pdia2, Dcn, C9orf72, Ipo7, H2af-ps2, Ap3m1, Cuzd1, Gm6565, Naa20, Stc2, Fam13a, 2210418O10Rik, Dbpht2, Tmx3, Agtr2, Ncoa4-ps, Arg1, Prss2, Gm14296, Tgfb2,
Atf6, mt-Atp6, mt-Co1, Klf10, Tcea1, Gls2, Gsto1, Amy2a5, Cd164, Cwc22, Gabrp, Arl14ep, Gm7658, Gm10240, Rps3a1, Eprs1, Azin1, Ifrd1, Zfp966, Acadsb, Cwc22rt2, Gng12, Cd84, Wdr89, Ypel5,
Adora1, Capza1, Sap18, Aldh1l2, Tmed2b, Edem3, Ugp2, Adamts5, Gm2a, Fut1, Ctsl, Gjb2, Pcmtd1, H3f3c, Arfip1, Gm4631, Rnase1, Gm10163, RP23-179K7.3, Vwa1, Ube2j1, Mbnl2, Rps24, Rpl10-ps3, Cul3,
Rap1a, Gm10221, Cnbd2, Mrc1, Ass1, Cwc22rt6, P4ha1, Gm10177, Zfp943, Ppp3ca, Cops2, Dnajb9, Golm2, Il13ra1, Vps35, Ctsc, Nupr1, mt-Nd4, Impdh2-ps, Cela3b, Cdc50a, Sdcbp, Fyttd1, Arhgap12, Pfkl,
Ca9, Gm9797, Tmed5, Csnk2a1-ps3, Rpl23a-ps3, Clec10a, Krcc1, Rnf13, Gm6285, Lipa, Krt20, Mthfd2, Zfp655, Ggt1, Gm19027, IL1F9, Lamp2, Mpeg1, Gm12918, Angptl6, Zfp260, Scara3, Klk1, Gm20716, Rpl10-ps1,
Pgk1, Ppp1ccb, Pnliprp2, Reep6, Zfp62, Zg16, Tpt1-ps3, Pdk1, Ube3a, Txnip, Trib3, Cebpg, Ndrg1, Rps15a-ps7, Nckap1, Zfp1009, Tlcd4, Cwc22rt7, Mob4, Rpl28-ps1, Creg1, Klk1b8, Atf5, Rpl15-ps3, Smpdl3a,
Zfp994, mt-Nd1, Vldlr, Rps12-ps3, Gm37009, Igsf1, Gm12990, Dipk2a, Cp, Aldh6a1, Ghr, Gatm, Mat1a, Tmem167, Tff2, Slc38a6, RP24-229E19.1, Aqp8, Eno1b, Erp44, Ap1s2, Mab21l3, Dynlt3, Eif4a-ps4, Vmp1,
Eif2s2, Gnpnat1, Stag2, Gm14403, Hexd, Lyz2, Sec23a, Tpm3-rs7, Cel, Pank3, Arl1, Ddit3, Fcgr3, Cldn10, Try5, Sh3bgrl, Cwc22rt4, Gm6863, Sacm1l, Sepsecs, Prss3b, Tmco1, Zfp120, Bnip3l, Pnpla8,
Cwc22rt1, Hspa9, Eif3e, Cabp2, Gm7666, Gm14410, Gm10566, Stx7, Kctd14, Magt1, Gm5822, Tfpi, Orc4, mt-Co2, Slitrk6, Gm14176, Gm13370, Ctss, Gm3252, Gm8624, Rpl36a-ps2, Lbp, Arhgef38, Cela2a, Ctsb,
Gm14253, Slc16a3, Galnt1, Rap1b, Galnt7, Soat2, Gm9762, Gm10123, Ghitm, Stac2, Ppp3r1, Tmed7, Tc2n, Tmem230, Rab27b, Lyrm7, Chst15, Cwc22rt5, Zfp738, Picalm, Adm2, Iah1, Hsd17b13, Zranb1, Bnip3

Down-regulated or lower (250):
H2ax Rps29 Cox7a1 Gm11224 Arhgap11a Cdca8 Isyna1 Tead2 Pdap1 Ccdc124 Nucks1 Sap130 U2af2 Gdf11 Khsrp Bub1b Bcl7a Rpl27-ps3 Sec61bl Gm20422 Pimreg Sapcd2 Dusp9 Anapc13 Ywhag
Zfta Rtl1 Aurkb Ano8 Fads2 Id3 Zfp771 Safb2 Zc3h18 Fus Gclm Pfn1 Plk1 Atn1 Ppp6r1 AI846148 Slc25a10 Srrt Grb10 Psrc1 Sirt6 Gm11189 Ptms Hap1 Tpx2
Sfpq Actb Rps4l Gatad2a Raly Safb Traf4 Atp6-ps Ifitm1 Kif12 Bloc1s1 Vangl2 Ankrd26 Spc24 Atp5me Aldh16a1 Spag5 Nr1h5 Cdc20 Lsm2 Mafa Lmnb1 Rps3a3 Matn4 Midn
Arln Phb1 Mcm5 Taok2 Gm14288 Rprm Foxm1 Hnrnpl Ssbp4 Irf2bp2 Taf15 Timeless Lrrc47 Mllt6 Macroh2a2 Rpl23a Kifc1 Rcc1 Rdm1 Fen1 B430305J03Rik Sf3a1 Sct Heyl Serpina3i
Tyms BC021767 Alyref Rexo1 Srebf1 Cdh16 Nectin1 Map2k7 Aldh1b1 Alad Ptk7 Glo1-ps Psmc4 Acan Cnot3 9430015G10Rik H1f10 Nek2 Racgap1 GM10722 Tpm3 Col2a1 Sf3a2 Trim41 Thy1
Hmgb3 Col11a1 Hirip3 Thg1l Chaf1a Fam171a2 Pik3c2b H2-Q1 Kif22 Tmem38b Smim22 Fbxl19 Dhx38 Acin1 Sart3 Ube2s Gm5898 Kif18b Fgfr4 Cdh3 Gm10052 Lig1 Gm15725 Slc38a5 Mapk15
Emid1 Dpysl2 Ptov1 Gtf2f1 Zfp503 Smco4 Cd1d2 Pabpn1 Tcf3 Tnpo2 Ewsr1 Ccdc8 Grin2c Rps18-ps6 Gm8783 Dazap1 Ldb1 Zfpm1 Scand1 Mta2 Rpl21 Uhrf1 Nkx6-1 Anp32e Nup35
Smarce1 Scaf1 Dbn1 Baiap3 Pgam1-ps2 Fam89b Tpbg Pet117 Espl1 Rnd2 Lmnb2 Rnf26 Dynll2 Gm15801 Tmem132c Rpl37rt Nefm Phf2 Tle3 Kmt5c Smarcd3 Hmgb2 Emc1 Gon4l Lipg
Mcm7 Adamts10 Cdca3 Dhrs4 Fbl Phlda1 Incenp Rnaseh2c Fbln2 Zfp335 Kifc5b Pfdn2 Gm12896 Arhgef19 Szrd1 Zfp513 Stk11 Srebf2 Maz Patz1 Obsl1 Ccdc9 Lrp3 Erf Dhcr24
Gm20458 Cyth2 Peg10 Tedc1 Tbcc Zfp219 Lpcat4 Frem2 Dnmt1 Ppp2r3d Tacc3 Mcm2 Cdk5rap2 Src GM10720 Id1 Rps3a2 Rps12 Hyal2 Adcy1 Ncapd2 Atox1 Gm28661 Chd3 H4c17
